Organism: Homo sapiens
Source: Enrichr library SysMyo Muscle Gene Sets
Set type: genes differentially expressed in disease samples or models against controls
Resource: http://sys-myo.rhcloud.com/

Up-regulated or higher (83):
ABHD6, ADGRG2, ALDH8A1, ARHGDIB, ATP9A, BAMBI, BMP6, C1R, C6orf141, CA11, CAVIN3, CBLN2, CDC42EP5, CLDN1, CLEC11A, CLVS2, CP, CRH, CYP24A1, DIRAS2, DLG2, DLGAP1, DLK1, FAS, FBXO2,
FGFBP2, FIBIN, GALC, GRIA2, GRP, GSTM4, HACD1, HCLS1, HGF, HSPA1A, HSPA2, ID4, ITIH5, ITM2A, LINGO1, LPAR1, LXN, MEOX2, MGP, MICB, MPPED2, NEBL, NFIA, NKX2-2, NPTXR,
NPY1R, NRN1, OAS1, OPLAH, OTP, PCDHB7, PCK1, PCOLCE2, PCSK2, PDGFRA, PHF11, PPP1R1A, PRKCB, PRND, PRSS35, RPL39L, S1PR3, SCG2, SFN, SLC16A14, SLC35F3, SNX10, TAFA5, TCERG1L, TFAP2A,
TFCP2, TM4SF1, TNFAIP3, TPD52L1, TRMT9B, TSPAN13, USP22, XIST

Set: MGS409 Human rhabdomyosarcoma cells v osteosarcoma E-MTAB-37
Study: E-MTAB-37
